Organism: Homo sapiens
Source: Enrichr library LINCS L1000 Chem Pert
Set type: genes differentially expressed after treatment with a drug or compound
Resource: https://clue.io/

Up-regulated or higher (46):
ABAT, ANK1, ANKRA2, APOE, ARID1A, ATP6V1C1, B4GALNT1, BAIAP2, BNC2, CFLAR, CLINT1, CNPPD1, CTRB2, DSG2, EHD1, ESR1, FOXC2, GGCX, GINS3, GJD2, GNA15, GP9, IDUA, ITSN1, KAT6B,
KLF3-AS1, KRIT1, LHX1, LOX, MARS1, NFKBIB, NPHP4, NTRK2, OGFRL1, PDIA5, PTPRC, RELB, SCARB1, SMC1A, SOS2, TM4SF1, TRAM2, UBE2A, ZSCAN16, ZYX, ZZEF1

Down-regulated or lower (51):
- ACSF2 (acyl-CoA synthetase family member 2)
- ACVR1 (activin A receptor type 1)
- AFF3 (ALF transcription elongation factor 3)
- APOOL (apolipoprotein O like)
- ARL4C (ARF like GTPase 4C)
- ATF4 (activating transcription factor 4)
- ATP2B2 (ATPase plasma membrane Ca2+ transporting 2)
- ATP2C1 (ATPase secretory pathway Ca2+ transporting 1)
- AURKA (aurora kinase A)
- BBS7 (Bardet-Biedl syndrome 7)
- CACNB1 (calcium voltage-gated channel auxiliary subunit beta 1)
- CALM1 (calmodulin 1)
- CLCNKB (chloride voltage-gated channel Kb)
- CLPP (caseinolytic mitochondrial matrix peptidase proteolytic subunit)
- CMA1 (chymase 1)
- COX7C (cytochrome c oxidase subunit 7C)
- CPS1 (carbamoyl-phosphate synthase 1)
- CPS1-IT1 (CPS1 intronic transcript 1)
- CYP3A43 (cytochrome P450 family 3 subfamily A member 43)
- DAPK1 (death associated protein kinase 1)
- DPF2 (double PHD fingers 2)
- DTX2 (deltex E3 ubiquitin ligase 2)
- ERBIN (erbb2 interacting protein)
- ERG28 (ergosterol biosynthesis 28 homolog)
- FAM120A (family with sequence similarity 120 member A)
- FTSJ1 (FtsJ RNA 2'-O-methyltransferase 1)
- GATA3 (GATA binding protein 3)
- GINS1 (GINS complex subunit 1)
- GMNN (geminin DNA replication inhibitor)
- GNRHR (gonadotropin releasing hormone receptor)
- GRN (granulin precursor)
- GZMK (granzyme K)
- HEMK1 (HemK methyltransferase 1, mitochondrial release factors N(5)-glutamine)
- HLA-DOA (major histocompatibility complex, class II, DO alpha)
- HTR3A (5-hydroxytryptamine receptor 3A)
- IGFBP1 (insulin like growth factor binding protein 1)
- IKBKB (inhibitor of nuclear factor kappa B kinase subunit beta)
- ITCH (itchy E3 ubiquitin protein ligase)
- KYAT3 (kynurenine aminotransferase 3)
- MBNL1 (muscleblind like splicing regulator 1)
- MLEC (malectin)
- NFIB (nuclear factor I B)
- NVL (nuclear VCP like)
- PAN2 (poly(A) specific ribonuclease subunit PAN2)
- PGAM1 (phosphoglycerate mutase 1)
- RADX (RPA1 related single stranded DNA binding protein, X-linked)
- RPL18 (ribosomal protein L18)
- RPS6KB1 (ribosomal protein S6 kinase B1)
- SPR (sepiapterin reductase)
- ZNF821 (zinc finger protein 821)
- ZNF83 (zinc finger protein 83)

Gene list: CPC001 HCC515 6H-piperacetazine-10.0
